AD-72-RI24_10uM
Homo sapiens, Harmonizome dataset NIBR DRUG-seq U2OS MoA Box Gene Expression Profiles

Dose=10uM, 3-(8-((Dimethylamino)methyl)-6,7,8,9-tetrahydropyrido(1,2-a)indol-10-yl)-4-(1-methyl-1H-indol-3-yl)-1H-pyrrole-2,5-dione, Protein Kinase C (PKC) Inhibitors targeting PRKCH, PRKCZ (Novartis, 5084)

Link: https://pubchem.ncbi.nlm.nih.gov/compound/5084
Set type: drug perturbation
Association: gene-drug perturbation associations by differential expression of gene following drug perturbation
Measurement: gene expression by RNA-seq

Increased expression (1):
CCND2

Decreased expression (2):
TGM2, HDAC5
